# Peretinoin_NCI-H2347

Organism: Homo sapiens
Source: Harmonizome dataset Tahoe Therapeutics Tahoe 100M Perturbation Atlas
Set type: drug perturbation
Association: gene-drug perturbation associations by differential expression of gene following drug perturbation
Measurement: gene expression by RNA-seq

Peretinoin perturbation in NCI-H2347 cell line (Tahoe Therapeutics)

Increased expression (100):
LAMC2 MYH9 ITGA2 TRIO ELL2 PLEC DTNA MYO5B MSN DSPP NDRG1 NR3C2 LAMB3 G0S2 TSC22D2 SDC4 NAV2 FNDC3B MAP1B FN1 ERRFI1 MYO6 PARD3 PPP1R15A HSPA8
APP SPTBN1 DST HSP90B1 HSPA5 AHNAK SAMD4A ADAM9 ITGB1 TNIP1 PLAU ATP13A3 ATP2B4 APLP2 RAB11FIP1 IGF2BP2 MAP4K4 SEMA3B FNBP1L ZFAND3 AKAP13 ABTB2 CXCL8 TM4SF1 TXNRD1
QKI LMO7 ASPH LAMC1 EPS8 EXT1 TP53BP2 EZR KHDRBS3 FLNB HSP90AB1 PALM2AKAP2 CTNNB1 CD44 SNX9 CTNNA1 YWHAZ ANXA1 RTN4 USP3 EIF4G2 CALM2 IRF6 UPP1 FMNL2
LRBA SPTAN1 RPS3 FLNA MT2A USP53 GAB2 ACTG1 MYL6 THSD4 MAN2A1 ARHGAP29 RASA2 FXR1 NALF1 NPM1 ASAP1 MCTP2 VGLL3 KLC1 ANXA2 PTPRF ANXA5 HNRNPH1 GARS1

Decreased expression (100):
- PTMA (prothymosin alpha)
- LIMCH1 (LIM and calponin homology domains 1)
- IGFBP3 (insulin like growth factor binding protein 3)
- FBXO32 (F-box protein 32)
- RPL35A (ribosomal protein L35a)
- FTH1 (ferritin heavy chain 1)
- GOLGA4 (golgin A4)
- ARID4B (AT-rich interaction domain 4B)
- HSP90AA1 (heat shock protein 90 alpha family class A member 1)
- IFI27 (interferon alpha inducible protein 27)
- TMEM165 (transmembrane protein 165)
- FAM13A (family with sequence similarity 13 member A)
- FBXO34 (F-box protein 34)
- CEP350 (centrosomal protein 350)
- RCOR1 (REST corepressor 1)
- P4HA1 (prolyl 4-hydroxylase subunit alpha 1)
- GNAS (GNAS complex locus)
- ITCH (itchy E3 ubiquitin protein ligase)
- CCND1 (cyclin D1)
- WSB1 (WD repeat and SOCS box containing 1)
- KDM5B (lysine demethylase 5B)
- IFI16 (interferon gamma inducible protein 16)
- MAP3K13 (mitogen-activated protein kinase kinase kinase 13)
- RPLP1 (ribosomal protein lateral stalk subunit P1)
- NPEPPS (aminopeptidase puromycin sensitive)
- BASP1 (brain abundant membrane attached signal protein 1)
- KPNB1 (karyopherin subunit beta 1)
- RBM25 (RNA binding motif protein 25)
- AKAP9 (A-kinase anchoring protein 9)
- MDM2 (MDM2 proto-oncogene)
- VCL (vinculin)
- SRP54 (signal recognition particle 54)
- IFIH1 (interferon induced with helicase C domain 1)
- POTEF (POTE ankyrin domain family member F)
- EIF2AK2 (eukaryotic translation initiation factor 2 alpha kinase 2)
- SEC31A (SEC31 homolog A, COPII component)
- ASH1L (ASH1 like histone lysine methyltransferase)
- HLA-A (major histocompatibility complex, class I, A)
- AP3B1 (adaptor related protein complex 3 subunit beta 1)
- ANKRD17 (ankyrin repeat domain 17)
- NUCKS1 (nuclear casein kinase and cyclin dependent kinase substrate 1)
- CANX (calnexin)
- F3 (coagulation factor III, tissue factor)
- PIK3C2A (phosphatidylinositol-4-phosphate 3-kinase catalytic subunit type 2 alpha)
- GPRC5A (G protein-coupled receptor class C group 5 member A)
- SREK1 (splicing regulatory glutamic acid and lysine rich protein 1)
- ACBD3 (acyl-CoA binding domain containing 3)
- TPM4 (tropomyosin 4)
- ERBIN (erbb2 interacting protein)
- CNOT2 (CCR4-NOT transcription complex subunit 2)
- CSTB (cystatin B)
- TTC3 (tetratricopeptide repeat domain 3)
- RHOBTB3 (Rho related BTB domain containing 3)
- SEC22A (SEC22 homolog A, vesicle trafficking protein)
- ZC3HAV1 (zinc finger CCCH-type containing, antiviral 1)
- ATOSA (atos homolog A)
- SPATS2L (spermatogenesis associated serine rich 2 like)
- ARIH1 (ariadne RBR E3 ubiquitin protein ligase 1)
- ETV6 (ETS variant transcription factor 6)
- TAX1BP1 (Tax1 binding protein 1)
- PAG1 (phosphoprotein membrane anchor with glycosphingolipid microdomains 1)
- ARHGAP20 (Rho GTPase activating protein 20)
- UBAP1 (ubiquitin associated protein 1)
- SMURF1 (SMAD specific E3 ubiquitin protein ligase 1)
- RPS8 (ribosomal protein S8)
- PDLIM5 (PDZ and LIM domain 5)
- SOX4 (SRY-box transcription factor 4)
- MON2 (MON2 regulator of endosome-to-Golgi trafficking)
- GPBP1 (GC-rich promoter binding protein 1)
- TMSB4X (thymosin beta 4 X-linked)
- MYO1E (myosin IE)
- MRPS6 (mitochondrial ribosomal protein S6)
- CTSD (cathepsin D)
- ZNF644 (zinc finger protein 644)
- TPT1 (tumor protein, translationally-controlled 1)
- WASF2 (WASP family member 2)
- CD55 (CD55 molecule (Cromer blood group))
- KDM2A (lysine demethylase 2A)
- LOC102724023 (glutamine amidotransferase class 1 domain containing 3B)
- VEGFA (vascular endothelial growth factor A)
- EFNA5 (ephrin A5)
- IFITM1 (interferon induced transmembrane protein 1)
- FAM3C (FAM3 metabolism regulating signaling molecule C)
- MYOF (myoferlin)
- NRIP1 (nuclear receptor interacting protein 1)
- AOPEP (aminopeptidase O (putative))
- KHDRBS1 (KH RNA binding domain containing, signal transduction associated 1)
- STAT3 (signal transducer and activator of transcription 3)
- SCAF11 (SR-related CTD associated factor 11)
- SLC38A1 (solute carrier family 38 member 1)
- RPS24 (ribosomal protein S24)
- ANKHD1 (ankyrin repeat and KH domain containing 1)
- PLSCR1 (phospholipid scramblase 1)
- ABCA1 (ATP binding cassette subfamily A member 1)
- EIF1 (eukaryotic translation initiation factor 1)
- KMT2C (lysine methyltransferase 2C)
- RBPJ (recombination signal binding protein for immunoglobulin kappa J region)
- SCFD1 (sec1 family domain containing 1)
- BZW1 (basic leucine zipper and W2 domains 1)
- SNX6 (sorting nexin 6)
